Set: D-64131
Species: Homo sapiens
Database: Enrichr library LINCS L1000 Chem Pert Consensus Sigs
Set type: genes differentially expressed after treatment with a drug or compound
Resource: https://maayanlab.cloud/sigcom-lincs/#/Download

Up-regulated or higher (250):
MGLL, COTL1, ARHGDIA, POSTN, TSPYL5, PITRM1, LARS2, SHTN1, PODXL, GOLIM4, MYH9, LOXL2, CDCA8, RRS1, FSTL1, CAPN2, DES, BICD2, MYOF, KRT14, SPAG5, YWHAH, ANXA3, MT1F, PAK4,
PFKP, ACTA1, CA2, ACTN1, NDC80, CENPF, CLSTN1, FLNA, DDX39A, ANKRD27, GTSE1, HMG20B, PLK1, TGFBI, CLIC1, PRKAR2B, MAPKAPK2, MT1HL1, DENND5A, SNCA, KPNA2, FILIP1L, SMS, CDKN3, THBS1,
ITGA3, KIF23, IRAK1, SEMA3C, CDCA3, DNAJB2, KLF6, TPX2, SATB2, CARM1, DLC1, MYL9, SLIT2, TPSB2, TCL1A, COL4A5, PDCD5, TACC3, TP53BP2, FHL2, NNMT, CCDC86, SFRP1, BIK, ACTN4,
EMP3, LRRFIP1, DUSP3, LEFTY1, FXYD5, DKK3, TRIM14, AUTS2, AKT1, EPCAM, PLK2, ZYX, ILK, TNFRSF12A, CCNB1, SRF, TACSTD2, CDC20, F3, APOBEC3B, MT1H, IL7R, CAVIN2, CDA, MAGEA3,
MAST2, PLCB4, ZNF185, AURKA, CAVIN1, OXTR, TIMM13, SFN, AXL, PHLDA1, IRS1, MT1M, PLAUR, CD151, WDR1, TPSAB1, PRSS23, VAMP8, CCNB2, PALLD, ESF1, NOP16, TUBB2A, KRT7, NPY1R,
COL4A6, NTS, EPHA2, CAV2, LRRC59, POLR1C, GLIPR1, MATN2, SMTN, TUBA4A, SLC9D1, MFSD12, DLK1, UAP1, KIF5B, MICAL2, TRIP13, AREG, JMJD6, TIMP1, SEC62, ACTC1, NAA15, SERPINA1, UBE2S,
KRT5, MT2A, GRIA2, SLC26A2, EREG, DLGAP5, CX3CR1, SMARCA4, S100A2, DBN1, BUB1, TPM1, KANK2, COCH, HBEGF, MARK4, HEPH, KRT18, ALB, DNAJC2, GRB10, MT1E, CENPE, WSB2, CSRP1,
FOSL1, CAV1, FGF13, MT1X, EHD4, HOMER2, JUN, DIRAS3, DST, LMNB2, CLIC5, CCNA2, DEPDC1, DSG2, TNNC1, LIMS1, DKK1, TARP, MAGEA6, KRT17, EPB41L2, ITGA5, SLC39A6, ANXA1, MAP7D1,
HIGD1A, ANPEP, TGFB1I1, GALNT2, PSRC1, CD14, RGS10, CTSZ, TPD52L2, SH2B3, GAS2L1, HOMER3, TNNT1, PDLIM7, PSMD9, P3H2, MYBL1, TGFB1, PDGFC, ID1, PXN, CDC42BPB, MKI67, KIF20A, HOXB6,
LAMC2, NT5E, RHOC, LBR, STEAP3, GAL, KIF14, BIRC5, ITGA6, SFPQ, ALCAM, MICALL1, MT1G, SLC39A8, BIRC2, TBC1D1, COBL, SPTBN1, GPM6B, DDX10, HSPB8, SACS, TFF1, TPM4, CCN1

Down-regulated or lower (243):
PEX11B, UNG, BHLHE41, PHTF2, CEMIP, RNMT, CDK1, HADH, KCNJ2, DDIT4, GSPT2, GSTA4, UCP2, MTHFD2, CFB, PGK1, GNPDA1, ABCB6, TMED10, HLA-C, GOLT1B, LY96, DUSP11, FABP7, TSC22D3,
ARMCX6, RAD9A, HBP1, SST, DUSP2, MDK, CDC7, UBE2C, TMEM45A, HES1, HSPA13, RRAGD, EIF1AY, GPX2, TOMM70, GNE, BNIP3, CGRRF1, DDX60, PGD, KCNJ15, MSH6, CAMK2N1, ATP6V1D, SC5D,
NEU1, TCIM, TFRC, COL3A1, CXCL10, AKR7A2, TNFSF4, SLC37A4, PDIA6, SLC16A4, VLDLR, PSMB9, DHX40, HOXA5, IFI44L, C1QTNF3, OGT, AKR1C2, IRF9, ABHD4, NID2, MSMO1, RASGRP1, C1R, MBP,
ATP6V1A, LAMTOR3, HK2, IRF1, BET1, HMOX1, CYB5A, UBE2A, TMEM38B, VPS72, C5, BEX3, MCM5, CRYL1, SPINK1, PLP1, EAPP, COXFA4L2, ASS1, HELLS, IFIT1, MINPP1, ZBTB35, TMEM106C, DNAJC12,
CHI3L1, TSPAN6, DACT1, EED, USP1, MIS12, LXN, FEN1, SRGN, AHR, IDH1, C1S, AKR1C1, ATP1B1, S100A9, IDI1, CYP4F3, CYP1B1, STAT1, PLPP3, PLAAT4, DEPP1, ABCG2, THBS2, BEX4,
TRIM2, ITM2A, SCPEP1, MCM3, RAD51AP1, ZSCAN18, TTC17, ALDH3A1, IFI27, TMEM135, IFI44, DDT, IFI6, TOPBP1, SH3YL1, ENO2, HLA-F, ATRAID, CTSK, IFT20, SCD, RPS8, FBXO11, APOC2, P4HA1,
FRY, LCN2, TIPARP, SLC25A6, COL6A3, TMEM97, PCNA, HSPA6, TOP2A, NUSAP1, BAALC, CLEC2B, ECM2, CDCA4, MDFIC, ALDH6A1, NQO1, RNF128, ZWINT, BNIP3L, RRM2, UBQLN2, FIS1, EGFL6, ROBO1,
DDX3Y, ALDOC, MCM2, PPP1R3C, CEBPA, GALNT14, PIR, CADM1, HLA-B, GINS1, SLC2A10, ZBED8, ARMCX3, ADM, LACTB2, ATP9A, CHEK2, NFKBIA, YPEL5, ZNF410, IFITM1, CCNE2, TCEAL9, AGA, ELOVL4,
KDM5D, PSPH, WEE1, DNAJB9, CANX, CXCL13, SMPDL3A, GATM, HLF, VCAM1, AKR1C3, TCEAL1, PGM1, CCNG2, DCUN1D4, BBOX1, CDKN2C, MCM6, PLCXD1, HILPDA, ECHDC2, SKAP2, DDIT3, MXI1, INSIG1,
CHAC1, SCAND1, OSER1, GSTM3, SSPN, MAT2B, PCLAF, UBR7, PENK, DTL, SEL1L, FBXO3, MOAP1, SSR4, AKR1B10, S100A8, PPIC, RPS4Y1
